# XKR8

Organism: Homo sapiens
Source: CM4AI KOLF21J CRISPRi Gene Perturbation Atlas, Harmonizome

Up-regulated genes (209):
CPA5, ZBTB3, PRB2, NPHS2, OR10G3, NR0B1, PSG7, AGTR1, GPR52, ECM1, CEACAM20, CLPX, LAPTM5, TMEM184C, RHCG, SPINK6, ABCA7, TBL3, PCDHA6, GSTA4, UPB1, SLC7A4, SMIM41, EDA, HBE1,
SLC29A4, ADGRE1, DUS1L, MYOM3, HES5, RPE65, TSPAN19, COX7A1, NEUROD4, MUC20, MAGIX, VIT, LY6L, TSPAN32, KANTR, LY6G6D, SPACA5, STING1, ZDHHC1, PODNL1, PITX2, AKT1, ALOX5AP, MYH13, TNXB,
APOBEC4, TMEM225B, CLEC5A, GLT1D1, GBP1, SLC4A1, SLC35G5, LTF, TRPV4, TMOD4, GLE1, ST18, MEFV, TSPAN8, CALHM2, C1QTNF9, TAMALIN, IL18R1, NR4A3, TWIST1, DSPP, SLFN12L, THSD8, MGP, SAMHD1,
SMIM45, PLCB2, DMP1, FABP12, KPTN, CFAP97D1, DCT, COL15A1, PRDM16, XDH, TBC1D3I, GH1, EPN3, ASB4, CD36, CARMIL3, CD300A, MYOG, PCDHGA3, NLRX1, STARD6, ALG10B, ST6GALNAC1, TC2N, OR1L8,
MS4A5, ACOT1, ZNF24, UPP2, ASIC4, OR52N4, PDRG1, CARNS1, CCDC27, ASB17, PGA3, HBG2, SLC35D3, TNIK, PRDM12, IFNE, EIF4E1B, FBXO4, HTR4, SP5, CLXN, CFAP206, RLN1, KLHL25, HGD,
SMIM23, DGKI, ADGRG1, BDKRB1, TMEM131, TSPEAR, CHD5, B3GAT1, NRSN1, HEXIM2, MYZAP, GOLGA6L4, LY86, ISX, SIGLECL1, KCNF1, FAM3D, ANXA9, EBF2, ADAM11, RPL13A, ARHGEF33, GPR50, AXDND1, NRXN3,
POTED, CLCA4, TUBA4B, GNAT3, PTK6, HSPB6, KCNQ2, AQP7, NUP43, PRSS55, C1orf146, TRIM42, EGR3, UBA6, VAX2, FAM81B, APLNR, MTTP, NEIL2, RGPD3, SLC25A11, ANKRD33, POTEM, LAMB4, ALLC,
DPYD, TFPI, ATF7IP, RGCC, CAPS2, OR10G4, HES1, FGF6, IFI44, SLC47A2, ITGAD, ADHFE1, FBXO40, KRT14, ATP13A5, AVPR1A, CYP2E1, AQP8, RNF222, ATG101, LITAFD, TRAF3IP3, NDRG1, ISLR, CFAP157,
CCDC17, CCN6, SUN3, PTGER4, LANCL3, RPAP1, AICDA, ADRA1B, KRTAP4-9
